Gene list: Taranabant
Species: Homo sapiens
Database: Harmonizome dataset DeepCoverMOA Drug Mechanisms of Action
Link: https://pubchem.ncbi.nlm.nih.gov/compound/11226090
Set type: drug perturbation
Association: gene-small molecule associations by differential expression of gene following small molecule perturbation
Measurement: protein expression by mass spectrometry

High expression (100):
- CELSR3 (cadherin EGF LAG seven-pass G-type receptor 3)
- CYP24A1 (cytochrome P450 family 24 subfamily A member 1)
- STYK1 (STY kinase 1)
- SLC38A2 (solute carrier family 38 member 2)
- GREB1 (growth regulating estrogen receptor binding 1)
- MISP3 (MISP family member 3)
- ZNF2 (zinc finger protein 2)
- PCMTD1 (protein-L-isoaspartate (D-aspartate) O-methyltransferase domain containing 1)
- PDCD4 (programmed cell death 4)
- TMEM98 (transmembrane protein 98)
- ZFHX4 (zinc finger homeobox 4)
- ARHGEF10L (Rho guanine nucleotide exchange factor 10 like)
- TFDP2 (transcription factor Dp-2)
- CHPF (chondroitin polymerizing factor)
- TNFRSF12A (TNF receptor superfamily member 12A)
- PTP4A1 (protein tyrosine phosphatase 4A1)
- REPS2 (RALBP1 associated Eps domain containing 2)
- WDR90 (WD repeat domain 90)
- ABHD3 (abhydrolase domain containing 3, phospholipase)
- CD58 (CD58 molecule)
- OLFM2 (olfactomedin 2)
- TPM4 (tropomyosin 4)
- HSPG2 (heparan sulfate proteoglycan 2)
- APLF (aprataxin and PNKP like factor)
- ENO1 (enolase 1)
- GDF15 (growth differentiation factor 15)
- PLIN2 (perilipin 2)
- CBX7 (chromobox 7)
- ZNF282 (zinc finger protein 282)
- RHOBTB3 (Rho related BTB domain containing 3)
- PPP1R15A (protein phosphatase 1 regulatory subunit 15A)
- SREBF1 (sterol regulatory element binding transcription factor 1)
- PLEKHB1 (pleckstrin homology domain containing B1)
- SLC67A1 (solute carrier family 67 member 1)
- TMT1A (thiol methyltransferase 1A)
- SERPINE1 (serpin family E member 1)
- ADIPOR1 (adiponectin receptor 1)
- NOTCH3 (notch receptor 3)
- MSRB2 (methionine sulfoxide reductase B2)
- DPYSL2 (dihydropyrimidinase like 2)
- RNASE4 (ribonuclease A family member 4)
- ABTB1 (ankyrin repeat and BTB domain containing 1)
- BKGD (beta-keto-L-gulonate decarboxylase)
- DHRS1 (dehydrogenase/reductase 1)
- NOLC1 (nucleolar and coiled-body phosphoprotein 1)
- SETDB2 (SET domain bifurcated histone lysine methyltransferase 2)
- PBXIP1 (PBX homeobox interacting protein 1)
- CAPRIN2 (caprin family member 2)
- BMERB1 (bMERB domain containing 1)
- TMUB2 (transmembrane and ubiquitin like domain containing 2)
- FBXL20 (F-box and leucine rich repeat protein 20)
- COL14A1 (collagen type XIV alpha 1 chain)
- LAMA3 (laminin subunit alpha 3)
- CEBPZOS (CEBPZ opposite strand)
- YPEL5 (yippee like 5)
- H1-0 (H1.0 linker histone)
- SLC49A4 (solute carrier family 49 member 4)
- MBNL2 (muscleblind like splicing regulator 2)
- PCDH1 (protocadherin 1)
- GPRASP2 (G protein-coupled receptor associated sorting protein 2)
- XBP1 (X-box binding protein 1)
- NFAT5 (nuclear factor of activated T cells 5)
- CRIP2 (cysteine rich protein 2)
- ZNF275 (zinc finger protein 275)
- HMOX1 (heme oxygenase 1)
- CCDC158 (coiled-coil domain containing 158)
- COL7A1 (collagen type VII alpha 1 chain)
- DUOX1 (dual oxidase 1)
- FN1 (fibronectin 1)
- LINS1 (lines homolog 1)
- CYP2U1 (cytochrome P450 family 2 subfamily U member 1)
- PTPN18 (protein tyrosine phosphatase non-receptor type 18)
- LYSMD1 (LysM domain containing 1)
- RNF146 (ring finger protein 146)
- AGPAT1 (1-acylglycerol-3-phosphate O-acyltransferase 1)
- ETV6 (ETS variant transcription factor 6)
- DNMBP (dynamin binding protein)
- SDR16C5 (short chain dehydrogenase/reductase family 16C member 5)
- PHF1 (PHD finger protein 1)
- ABLIM3 (actin binding LIM protein family member 3)
- PLD3 (phospholipase D family member 3)
- TMEM65 (transmembrane protein 65)
- ACVR1 (activin A receptor type 1)
- TMEM179B (transmembrane protein 179B)
- SEC11C (SEC11 homolog C, signal peptidase complex subunit)
- PLEKHG1 (pleckstrin homology and RhoGEF domain containing G1)
- SLC5A3 (solute carrier family 5 member 3)
- ZFYVE28 (zinc finger FYVE-type containing 28)
- TRIM2 (tripartite motif containing 2)
- ADAMTS7 (ADAM metallopeptidase with thrombospondin type 1 motif 7)
- ANTXR2 (ANTXR cell adhesion molecule 2)
- PPL (periplakin)
- DCP2 (decapping mRNA 2)
- HID1 (HID1 domain containing)
- CLDN3 (claudin 3)
- ZC3H6 (zinc finger CCCH-type containing 6)
- FRK (fyn related Src family tyrosine kinase)
- COL6A1 (collagen type VI alpha 1 chain)
- IL17RD (interleukin 17 receptor D)
- CCNQ (cyclin Q)

Low expression (100):
ALPK3, PAH, TMX2, CCDC150, EVA1C, UNC93B1, MCOLN1, TOR4A, ZNF608, FAR1, RCE1, CDC20, SLC71A2, MSL3B, HMGCS1, FRS2, HLA-E, CYP51A1, TRIM32, CCNB1, FRMPD1, TMEM237, CDKAL1, CEP72, UBE2C,
TOP2A, C19orf25, PLK1, FAM222B, LINGO1, TMEM161A, HMGCR, RRM2, CCDC9, F10, TSPAN5, UBE2S, CD320, TMEM259, PKMYT1, CDC6, TSPAN14, SHCBP1, SLC7A1, TMEM131L, MAP1LC3B2, CCNA1, SLC4A11, TYMS, MYH8,
ZMYND19, FADS1, PCLAF, MSMO1, RNF145, SACK1D, GRAMD1A, COA5, AEN, GLMP, CHCHD2P9, PROSER3, ENTREP3, SCD, IVNS1ABP, SLC15A4, PSRC1, CCNF, SEMA7A, KCTD5, KPNA2, SELENOI, PSEN2, COL6A6, TOR3A,
PBK, SSNA1, PLAAT3, TSPAN6, MRFAP1, TSPAN31, VIM, ASTE1, COA4, NAA38, BUB1, KIF20A, MTG2, ZNF165, MTRR, NHP2, SMTN, ARID3B, SAPCD2, XTBD1, PPP1R15B, CDKN3, KIF22, KIF27, GALNT14
